# CRCGN017_MCF10A.TP53.M_24H:M04

Organism: Homo sapiens
Source: Harmonizome dataset Carcinogenome Chemical Perturbation Carcinogenicity Signatures
Set type: small molecule perturbation
Association: gene-small molecule perturbation associations by differential expression of gene following small molecule perturbation
Measurement: gene expression by L1000 assay

2,4-diaminoanisole sulfate 102.29 um perturbation at 24 h in MCF10A.TP53.M (Carcinogenome)

Increased expression (1000):
HMOX1 PTGS2 TICAM1 RELB KLHL21 DNAJB2 CXCL2 ABL2 SQSTM1 MTHFD2 CHIC2 TXNRD1 ABHD4 KCMF1 TP53BP2 CXCL3 PPP1R15A ATF3 FHL2 ATF4 LOC128125814 PDGFA IGFBP3 GFOD1 TIMP2
MAFG MAPK8 RFX3 PHKG2 FSHR PMAIP1 CADM1 SOX4 KLF8 MACO1 BMP4 COMP ADAM2 PODNL1 RPA4 RAP1GAP STK10 ALOXE3 PLEKHM2 USH2A SLC28A3 MMAB OR2C1 PPFIA2 TNN
TEX12 PLA2G2F ZNF682 ULBP1 IFNA21 MYL9 CHAC1 CABP5 INHBA E2F2 DUSP8 IFRD1 ZNF586 SPSB1 TRIB1 ZNF550 PTHLH CARS1 ZNF442 IFNA8 TSBP1 MTNR1A ARC GID4 TAF4B
DLGAP4 GAREM1 FGF5 H2BC11 GNRH1 GCM2 PSORS1C1 TRIB3 OVOL1 ZNF674 SPO11 ZNF471 CFAP68 OR2W1 PTPN21 ZNF385D SMURF1 AARS1 ELL FAM135A MLNR CLCN4 PDE12 GLRX IFNA5
GPATCH2L F2RL2 PPARGC1B AGPAT4 NOX3 SLC2A1 SLC3A2 CLK3 IFNA2 ZNF80 PDE6C NPHP1 BTNL2 TREX2 STX5 CHRNB4 PPEF2 TCP11L1 JADE3 PPP1R13B GARS1 FAM193A ST8SIA2 GADD45A RASL10A
FPGT-TNNI3K ANGPTL2 CATSPERB AMELX FRMPD1 RRH HDLBP CCNA1 PDE6H AANAT BMP2 TULP2 RFPL1 NPC1 RALA MMP3 SPIN2A ANKRD37 PCDHB1 LCOR RMC1 CPLANE2 FAM13C BTG4 PTTG2
ZXDA IFNA16 OR2J2 TBR1 TAS2R7 NPBWR2 PPP4R4 CDKL1 ZNF407 TEX28 DNAJB9 OR1D2 ZNF81 NPVF LDHAL6B DOT1L SLC25A30 CDH9 LONRF3 TRIM49D2 CYSLTR1 SERTAD2 MSH4 RIPOR1 COL8A2
GARRE1 SLC1A4 TBX2 TBCEL CEBPG MROH9 PDGFRB RUNX1 EXOC6B SDC4 BMP6 XIAP STX1A ZNF214 NFKBIA GP6 FOXJ3 ENAH PLEKHM1 IFNA1 HBP1 ZFP2 H3-4 ZC3H12A GAB2
NRG1 OR2B6 H2BC17 CEP41 DRD3 LINC02854 MAGEB3 ZNF780B CLCN6 TRPC5 TAS2R9 AOC2 KRTAP9-9 GPR50 CAPN11 ZNF804A COL5A3 NRDE2 TIGD6 CRELD2 HYAL4 ZNF440 TAS2R13 ZNF460 MIER2
PCDHGA1 MORC1 RUSC2 CSGALNACT2 H2BC15 AGBL3 OR2J3 FST RAVER2 ZXDB LHCGR PRH1-TAS2R14 TIE1 KLHL24 GSG1 RBMXL2 ZNF157 ADGB CRHR2 B3GALT1 THAP9 SLC30A4 GNG13 DUSP21 INSL6
TMEM143 RDH8 ATXN3L NR1D1 PIWIL1 RRAGC GTPBP10 DIAPH3 BTC KDM6A LOC100996750 IL24 PCDHB8 RLF TRIM49B ARHGEF26 ZNF549 KIAA0408 KERA OLAH CDKL5 SERPINE1 CNGA3 IFNA7 GABRG3
HOXB8 PKD2L2 LRTM1 PRICKLE3 ACOXL COLGALT2 SIRT4 AGTR2 ACRV1 IL19 HECTD3 GNRHR SPICE1 SLC25A31 TAS2R16 AFAP1 IMPG1 MC5R HERPUD1 PHLDA3 PDCD1LG2 RYBP CYTH2 ADCY10 MAPK7
PCDHGA11 TEX15 IL36RN CNTNAP3B PLSCR2 MYO10 MYCT1 ANKRD11 OR3A1 PACC1 KALRN ART4 CLDN17 GRIK3 BPY2B KLF7 ZNF426 OR1E1 ADAM18 SYNPO2 BMPR2 CHRM2 PGK2 UBQLN3 OR10H3
KLHL4 TCP10L AJAP1 ZNF235 ARHGEF2 AFF4 ACKR3 TUFT1 KRTAP2-3 LIN37 OVOL3 HBEGF EYA3 TTC21B LRCH1 ADM PHF14 KDM6B GRIN2A NOCT SAGE1 OR2F2 SMNDC1 PEX5L ZNF391
CACNA1S KCNH1 EFCAB6 COLEC10 STON1-GTF2A1L SHH SCN11A SH2D3C GLRA3 DNMT3A AMOTL2 FOXD3 GOLGA6B BRAF ALAS1 DCSTAMP ZNF234 TLL2 OR1D4 THPO ETS1 ASCL3 TESK1 PGLYRP4 RCVRN
LRRC2 GCM1 DYRK3 GSC2 FKRP GAN EGF RGS6 TMEM40 IFNB1 FGF23 CALCR LGI1 AP4E1 NDRG1 POU6F1 GDI1 SAMD4A SRSF4 ARID3B LRIT1 TAS2R4 ZYX ANKRD44 DOCK5
ARHGAP28 ANKS1B GPR63 RAB30 MTMR7 PAX4 GPR68 LGALS13 FGF22 OR1A2 RAD21L1 PRDM1 KLF3 KRTAP1-3 ABCD2 CYLC2 WNT2 RFX4 CDIP1 MYH15 OR11A1 C6orf89 GPC1 OPRK1 TNFRSF11A
IFNW1 FEZF2 SEMG1 ADAMTS9 AVPR1A IKZF3 ATP8B3 CTAGE1 SYTL3 FSTL4 LATS1 CRYBA1 KCNIP1 GTPBP2 PDHA2 ZBTB33 PYHIN1 HMGA1 ZNF585B PBOV1 NKX3-2 PITPNM3 TACR3 FOXN1 HRC
MMP1 QPCTL NSUN7 COL11A1 PRKG1 LRIG2 IFNA10 CTC1 MAGEC3 SLC6A9 CNMD GPLD1 GUCY2F SOX14 LYZL6 PRAMEF10 IFNAR1 EPHA3 BTG1 CA6 ARHGEF15 ASCL2 ADAMTS12 IL33R MRPS18C
ZNF507 GPX5 ACTN3 UPP1 TAPT1 RNF32 CCDC144A RNF126 ANP32D POU6F2 ADAMTSL4 VEGFD AGRP HIVEP1 SPON2 PCDH17 IL11 TAAR5 CNKSR2 KATNIP SIRT1 P2RY4 RBM6 GJB4 TEX13A
COL10A1 TRPA1 CREB5 GPR75 SARS1 JHY NACAD NEUROG2 MAFF H2BC3 ASXL3 MAGIX CMKLR2 OR1G1 LARP6 CTSL HDAC5 TAS2R8 OR2B2 ANGPT2 ZNF254 ZBTB17 RGL4 KNL1 VHL
RPS6KA2 KLF11 UBFD1 RLBP1 DGKE NHERF2 CSNK1E MTMR12 ZNF287 TTC22 C5AR2 DPYSL4 CIRSR USP3 VN1R1 SERPINB8 INSRR GGTLC1 WRNIP1 LALBA ARHGAP6 CHD6 OSGIN2 NCK2 TMC7
TLL1 OR10H2 ACSBG2 SP4 RGCC CHRNB3 OCM2 PRDM9 ELOA2 MYRIP CNTN5 ATP1B4 OMP GDF3 PROP1 TSSK2 KLF6 TRPC6 SCN7A NPY2R OPN1MW3 CIBAR1 ZNF165 MTRF1L KRT83
ZNF654 ICAM5 KLC3 GRK4 GFM1 BRDT HECW1 HCN4 SPATA1 IL17F HNF4G PAPOLB HES2 MBTD1 PABPC4 HS3ST2 ZKSCAN8 TCP11 ZNF222 ARID3A SPACA1 CLDN14 BCO1 ADAM11 KCNV2
UBAP1 HIC1 LY6G6C GYPE SNAI1 DENND3 GNAT2 CNNM2 ZNF613 PLXNB3 CER1 SYNGR4 KIF24 HAND1 EPHA2 TFDP3 TSHR MELTF HSF1 RNF17 FSCN2 EMILIN2 MAST4 NEUROG3 SPMAP2
CCDC186 PAF1 RORB FRY NCF2 ADAMTS2 CCDC121 ZFPM2 KCNE2 SOCS4 FOXC2 HS3ST3B1 OTUD7B KANSL1L ST3GAL1 MCF2L2 OR2H1 CDY1 OR7A10 FOSL1 ASNS MAPRE2 ZNF675 ENTPD1 GPR3
LOC102725023 MTMR10 KCNV1 KCNH6 ADRA1B S100G ARHGAP32 HID1 TAS2R3 TRPV5 LEFTY1 IL26 CRISP2 ADRM1 GLP2R GNGT1 KLF13 GJA9 PCDHA6 BRSK2 EMX1 OR12D3 LAMB3 COL19A1 PPP1R13L
CPAMD8 DNAH2 OR12D2 EPCIP PIGU SPATA17 HRH4 USP53 GRIK4 SUPV3L1 IL12A NMUR1 KLF4 JCAD TNFSF15 SEC14L5 MCHR1 GALR2 EDA OPN1SW CASS4 STRN CRLF2 ADAM20 CA5B
MOCS1 OR2F1 PPP2R2D SLC2A4 IFT54 HCRTR1 SGCD KLK10 CNGB1 CRISP1 TEP1 RXFP3 THSD7A MGAM2 NEUROD4 ADAMTS20 CDSN ZFP69B SLC9A3 TACR2 SLC4A5 PRDM16 NHLH1 AKAP5 FETUB
ANKRD34C RBP4 ADAM21 HSPA6 TNP2 NPC1L1 FRMPD4 PSG11 TDRKH FBXW10B MFAP3L CD55 IL36G PLA2R1 ICAM1 RASAL2 SH3BP5 CSRNP2 TSPO2 GCC1 GLRA1 MYH9 THRB CYLC1 DNAAF8
TMBIM1 CSDC2 ANO2 TMEM212 MUC13 CDC34 HTR3B CETN1 JUN NALF1 TNFSF18 SEMA3D SCIN KLHL25 GRM7 SKIL GPR176 POU4F3 SSTR1 FOXH1 TLX2 ZBTB43 KDM7A TTBK2 TSSK1B
INPP5K SNED1 USP29 RIOK3 P2RX3 TNS4 TRIM10 RAPSN MASP1 CCDC177 CELSR1 ENDOU VPS50 RPE65 AIPL1 MCPH1 FAM76A SLC5A12 ADAMTS5 ZNF225 CFAP46 AGO4 TTLL4 DENND2A HYOU1
CAMSAP1 COQ8B FGF16 NKX3-1 MAP4K4 KLHL18 KIF26B ADTRP NTN1 OR2S2 LGI2 PPEF1 ZFP91 CSRNP3 KCNK13 OR10J1 FGF8 PCDH11X MAGEB4 TTLL7 SH3TC2 GPR32 DLX2 VSIG2 CRYBA4
STON1 GABRA4 SLCO1A2 CTSK HTR1E SOX1 GABRQ ADRA1A TBX5 MGAT4C PPP1R2C POU1F1 NCR1 CCL2 TNP1 RB1CC1 DCC PREX2 SMR3A MKRN3 GREM1 SCN4A VAV2 ALOX12B B3GALT2
TLE1 STXBP5L TAL1 HPSE2 CYSLTR2 B3GALT5 ARSL ZNF821 KIAA0930 TCF7L1 MATN3 EPB41 PCK2 EIF2AK3 TTC39A ZNF345 OLFML1 LRP1B DCHS1 ERO1B ADGRA2 GRIN2B FUT1 VAT1 ARMCX5-GPRASP2
CFAP43 LPA TUB INVS PPARD TLK2 FAM149B1 LRRC32 NMBR WDR33 PDPN CLN8 CALCOCO1 XCR1 MAGEB1 USP47 MYEF2 CACNA1C RDH16 CLTCL1 PRKCE VEGFA TEF PACS1 FERMT2
GABPB1 LIN28A YOD1 GDAP2 MS4A5 CSF2 AKAP6 PPP1R3A BSDC1 XDH SORCS3 ZNF154 TES CYP26A1 PPP2R5B CCDC68 TMOD2 ACVRL1 KDM4D MMP27 ZFPM1 SCN10A PTK2B HTR1D CLEC4M
EFNA2 ZFP36 IER5 SLC1A7 OR1E2 DIAPH2 EFR3B H4C7 AEBP1 FOXB1 GPR12 PF4V1 KEAP1 USP27X EMSY GADD45B CYP7B1 ZNF343 CDH20 COL14A1 TMLHE KCNG2 RAPGEF3 BMP15 SLC26A1
MAP3K20 PKP1 KIF13A HCAR3 WNT5B ZMYM5 SCARF1 PPARA SEMG2 GAGE1 RPL10L RUNX1T1 RHCE TCEANC2 MMP15 ATOSB RASAL1 ANO1 DUSP5 PURG CAPN9 SPAG9 DENND1A MMP25 TMEM8B
ABCC1 PRSS50 EIF5A2 MMP24 IL37 CACNB1 H2AP ATG13 HRK EPB41L5 AEN SLITRK3 MC3R PPP1R9A KCNJ10 MSTN RTN4 SGCA ETV3 POU3F3 P2RX2 FOXI1 DIPK2B SULF1 ZNF749

Decreased expression (996):
PARP1, CCNB2, UQCR10, B4GAT1, TSEN2, HDAC2, DCK, PCNA, KIF20A, DDIT4, TARBP1, POLE2, ELOVL6, ADI1, TXNDC9, GLOD4, CD58, HOXA5, DLGAP5, NLRP2B, STMN1, LBR, NIPSNAP1, DERA, PSME1,
POLR1A, TSPAN6, ADH5, C1QBP, TIMM9, CYCS, HADH, NUSAP1, LCMT2, SACM1L, PSMG1, COMMD8, COG2, PPA2, KIF14, CRYZ, CDC23, MRFAP1L1, ITGB3BP, MDH1, MCM3, GET1, CCNA2, FASTKD3, CDK4,
TMX1, COQ2, OXCT1, CIRBP, ACP6, BLCAP, TRMT61B, SMARCD2, SLC26A2, GNG10, UBR7, MAT2A, NEDD8, SKIC8, SESN1, RPA3, ITGAE, MAD2L1, IARS2, FABP5, RANBP6, HACD3, C2CD5, MGST2, FAM216A,
FKBP3, AP5M1, S100A4, OXSM, ATP5PF, PEX3, AURKA, SLC37A4, TMEM14A, RRAGA, SDHB, CPVL, TOP2A, EAPP, UBA3, ALDH7A1, TMEM50A, COPS4, MSMO1, DNAAF2, ZNF83, TMCO1, HMMR, SLC9B2, CDK1,
SPPL2A, ASPM, GCA, NUDT6, TCTA, TSPYL4, CPNE3, TEFM, CDC7, TSPYL1, RMI1, NME4, TFB2M, NDUFA8, ALG6, PLS1, MRPL46, SKP1, VRK1, THYN1, SPC25, ANXA7, PLSCR1, POP5, ECHDC1,
C1GALT1C1, ABHD10, MNAT1, MRPS7, TRAPPC4, DNAJC24, SELL, TM9SF2, SLC25A46, CDKN3, DNTTIP2, MRPL33, SUV39H1, POLR3K, OAT, ASF1B, UNC119B, POLR2K, SNRNP25, BIRC5, SRSF3, CDC123, MRPS16, DECR1, TM9SF1,
NDUFB1, MRPL39, CSTF3, HARS1, RBKS, PSMB8, CENPA, CDCA4, CAAP1, SUOX, RBM14-RBM4, COX16, MED7, SLIRP, PEX11B, MRPL17, CDC25C, HSPA14, PAFAH1B3, GTPBP8, CKAP2, SLC25A13, TXLNA, OXLD1, MYCBP,
TSPAN3, UQCRQ, FUCA1, SUPT16H, MCM6, RPIA, SEMA4D, PCBD1, COQ3, ZNF274, LDHD, SNUPN, NDUFB6, PSRC1, PDHB, KANSL1, IFITM3, MRPL16, RESF1, RAD51C, ETFB, NUP133, ARB2A, ATP5MC1, HOXA10,
DYNLT3, BST2, NPR2, TMEM126B, WDR77, MRPS22, NOL8, TM2D1, ATP5IF1, HAT1, PGRMC1, TACC3, CHCHD7, NUP37, FBXO9, NPTN, ICAM3, TMEM106C, COA3, GTF2A2, BTN3A2, NPC2, AMDHD2, PMPCA, GINS2,
PRKCB, HSD17B11, CEBPA, HEXIM1, SRP9, ARL6IP5, CENPS-CORT, ASF1A, DDX46, DNAJC15, ABCF3, ZNF189, KRCC1, PBK, MRPL3, GTF2H5, PIGF, PIP4K2B, IDI1, HSD17B10, KIF23, CCNC, SEC23A, CBR4, UBE2C,
SRSF2, INPP5F, CTR9, RAB27A, IFITM2, DEPDC1, FASTKD1, PMS1, SPTSSA, CNPY2, RWDD2B, POLG2, ACYP1, TMEM14B, ZBTB24, CBX3, SPCS1, TTK, TSNAX, UBP1, TRIM6-TRIM34, TMEM168, GYS1, ZDHHC6, PGAM4,
MPHOSPH10, ECI2, CETN3, TIMM8B, CST3, PARP2, MAT2B, ANP32A, CDCA3, SPAG5, XYLT2, NPY, GLT8D1, PCMT1, SPDL1, MAGED1, MYO5C, HMGB3, SNRPG, MPZL1, RWDD1, CEP55, CDC25B, ARPC5, PSMA3,
AKAP11, POLR2F, TIPIN, PDSS1, SHQ1, NAE1, PRPF4, DOLK, YME1L1, WDR37, TASOR, METTL18, NDUFAF1, UBE3C, SEC23IP, LRBA, GCSH, UNG, ERH, ANKRD49, PTCD3, SEPHS1, CYFIP2, ALG5, OSGEPL1,
YWHAB, ZNHIT3, MCMBP, FBXL5, MYC, TRIP6, LACTB2, ACOT9, MED23, FRG1, RLIG1, GEMIN6, PSMA4, DARS2, SDHC, SAMM50, COG7, ABCE1, RSAD1, SNRPB, HDHD3, PYROXD1, CHMP6, PPP2R3C, LGALS3BP,
ACSF2, GGH, GIN1, TRIP13, SCYL3, BOLA1, TMEM106B, CCT4, SCGB1D1, PIK3R1, TRMT5, STOM, TSFM, ATP5MC3, RACGAP1, SIGMAR1, MKRN2, ATP5F1C, KIF11, CD81, ALG8, SDHD, RMDN1, ATP5PO, DTL,
SLC35A5, MAPK13, SUCLG2, NDUFB3, CDC20, IFIT5, PRUNE1, PRKAG1, RCAN2, JPT2, RNASE7, NEIL3, TOMM6, TMEM109, DHX29, ABCD3, EBNA1BP2, TOM1L1, TDP1, SELENOT, TMEM186, OIP5, ZNF443, RAB11A, RNF14,
SYPL1, MKKS, LSM2, MFF, SLC22A5, PCTP, MSH2, NSMCE4A, USP14, COASY, VBP1, SRPRB, AIMP1, MRS2, UBB, AUH, AKAP7, TIMM10B, CD164, PROS1, PSME2, ACSL5, SNX17, TCEAL1, FBXO3,
PLAC8, SSBP1, STUB1, MOCS2, HACL2, TUBA1B, HDAC1, PTTG1, ATP5MF, PPIC, XPC, ANAPC5, PIMREG, DNPH1, UROS, ACY1, CBR1, HSPE1, PCYOX1L, HSD17B8, NDC80, GOLT1B, TMPO, RIOX1, LMNB1,
RPP40, NDUFS3, SNRPB2, F8A2, GEMIN2, METTL17, GLCE, RUVBL1, TTC19, PRCP, SHCBP1, MRPS30, MCCC2, HMGN4, TFB1M, ISCA1, MCUB, NHP2, UNC50, TPX2, MOGAT2, RWDD3, GPD1L, GSTA4, MOAP1,
PDSS2, DCLRE1A, MCM9, NCAPD3, HLTF, UQCC1, GRSF1, GCDH, CBR3, KCNE4, POLA2, RYK, SELENOF, PSMD10, EXOSC4, SNX5, KIF20B, FKTN, TMEM243, MRPS35, NDUFA3, GMPR2, SNX10, HSDL2, CKLF-CMTM1,
ATP1A4, MED21, SRSF9, THEM6, KIF4A, TGFBR2, ANP32E, TSPAN31, LYSET, METTL4, NPDC1, CCNF, HSPA1A, NCBP2, CUTC, DPM1, KIAA0586, YARS2, MRPL12, OXA1L, BMPR1A, CCT7, COMMD10, CSE1L, INTS13,
TRAPPC12, GTF2E2, RPP38, TTC27, RPP30, TSEN34, TOP2B, SNRPD2, SEC61A2, TM9SF3, ASB13, DHRS11, GZMK, STARD7, LRIG1, SPTLC1, TCTN3, ENTR1, MIS18A, ALDH18A1, PLGRKT, GLB1, MCM10, TIA1, HACD2,
DCPH1, UQCRFS1, EIF4A3, LYRM2, TM2D3, DHTKD1, SORL1, RIDA, SETMAR, RPL26L1, NAT10, QDPR, ORMDL2, GPN3, GZMA, SRSF7, COMMD3-BMI1, IFITM1, GALNT11, NOL11, LYPLA1, TTC1, CDK2AP1, TSPYL5, HMGB1,
TMSB10, HHAT, RFC4, DSN1, DEK, NDUFB2, ZMYND11, RECQL, FASTKD5, MRPS14, FEN1, KANSL2, KRT10, ATP5F1B, SNRPF, MGAT4A, ECHS1, PDCD6, OGFOD1, YTHDF2, TMEM9B, PTER, LANCL1, HNRNPR, APEX1,
POLR2L, AP2M1, INTS14, NUP107, CIAO1, ACTR2, CRIPT, BUB3, CTSH, DLAT, EIF4E, G3BP1, RABIF, PSMB3, INTS5, EZH2, TRIAP1, IFT25, TBP, ZBED8, ZWILCH, CKS2, EXTL2, NME1, UBE2N,
DGUOK, STX10, RTCB, PRDX4, CDC45, PRMT3, ATP6V0E2, SNRPN, NEK9, LSM3, SERPINB6, DCTN3, CETN2, ZNF226, XRCC5, NNT, SDHAF3, DHRS4, ACOD1, REEP5, DCTD, ZBTB38, BEX3, MACROH2A2, CIDEB,
PSME3, MTG1, PFAS, METTL1, DPY19L4, TMEM177, EIF2AK2, ZNF32, BBS1, TRMT11, BET1, RBBP4, LSM4, UXT, DUS1L, PPP1R8, EXOSC9, ATP5PB, UBE2G2, TATDN2, KHDC4, COX11, CSTF1, HNRNPAB, TOMM22,
TRIM44, DENND2D, ERMP1, ZMYM1, MED28, MRPL58, PITRM1, PPP1CA, CYREN, USP33, SSNA1, MRPL35, NMI, BACE2, RBM23, LAPTM4B, NIPSNAP2, PARG, CCDC47, LAGE3, URI1, PHB1, VPS45, AMACR, DDX5,
SLC27A2, RUVBL2, TMEM230, ZNF544, PRKCH, RBBP7, ADGRG2, TRAPPC3, CRTAP, SAR1B, MICU2, PPP2R1A, CNOT8, CENPE, HEATR3, TMEM35B, HIGD1A, DEAF1, CALM1, SOCS5, WDR3, HNRNPH2, DHFR, INPP5A, UTP3,
RTRAF, CCNG1, PSMA6, TRAPPC2L, EVL, MPV17, FAM111A, NEK7, LIPT1, FKBP5, MBIP, NCAPG2, UBL3, MPHOSPH6, APRT, DBR1, DECR2, SLC30A9, CCL19, HLA-DRB3, FZD7, ARMC1, ACTR10, NUCKS1, GIPC1,
AIFM1, ARFGAP2, ABITRAM, SS18L2, SATB1, TUSC3, M6PR, PCLAF, PHYH, SLC25A12, BORA, HMG20A, SYNE2, ATP5F1A, PHF11, BRCC3, GET3, CNIH1, GEMIN4, LDLRAP1, RPP25, ACTR3B, CAPZA2, DUT, PPID,
SCML2, G3BP2, CLCC1, ATMIN, PRMT5, HSD17B12, PGM1, LARP4, PLK1, CAND1, UBE2V2, PIK3R4, XPA, NDN, RBP1, MEMO1, IDH3A, CRLF3, CMTM6, APPL1, NDUFC1, TMBIM4, ZBED5, LSM5, CD2,
PHKB, LRRC40, HMGN3, MXRA7, MECR, PHF2, PUS7L, PRMT1, METTL8, B2M, POLR2B, AFG3L2, FANCF, ATP6V0E1, APOBEC3C, ACSL1, PYGL, ARPC1A, ANAPC1, EED, ANAPC15, MSRB1, KLRC1, TUBB6, TWF1,
GADD45GIP1, CENPU, LARP7, SCML1, ELP5, NIT2, CASP8AP2, LY75-CD302, CFI, EML4, RFX5, PTGES, RDH11, TMEM267, FBXO5, RPL23A, CD46, RPRD1A, PDCD10, SGPL1, NME3, SCD, PCF11, CENPX, TRIM32,
TMEM185B, RPS4X, SMARCE1, TOR1AIP1, ATF7IP2, MPHOSPH9, ELAVL1, HNRNPA2B1, NSA2, RAB13, EEF1A1, FLOT2, ERGIC2, CENPN, MFAP3, HNRNPF, PARP4, MTHFD1, POLE3, MAP3K5, LEMD3, PSMD12, SUB1, GATD3, MRPS33,
SLC27A5, POLR2M, TSPAN13, NELFCD, NFS1, OSTM1, GPSM2, RXYLT1, FASN, UFL1, KDM3B, NCOA4, RAB5B, ASAH1, IRF2, SH3YL1, RPL32, ITPA, RPS17, IQGAP2, RHOA, IFT46, SREBF1, ITK, MRPL42,
SEPSECS, LEPROTL1, PFDN1, ENOSF1, PSIP1, PNPO, XPO1, NT5DC2, TBC1D16, TRIM27, TBC1D4, CAPN7, GMFB, YIPF5, TMEM134, SCAMP2, LAMTOR2, MTCH2, YEATS4, CPPED1, ANXA2, RETREG3, IBTK, DAG1, ACTR6,
ASTE1, NOC3L, TMEM33, RPS3A, NAAA, NHERF1, APOO, MRPL15, NUDT9, ARMCX5, SKAP2, NISCH, CISD1, SLC38A6, MRPL23, TCEA2, ALDH9A1, ENY2, WDR11, UBL5, LMAN2L, TAF9B, TMEM165, SLC25A11, TCL1A,
NUP62, APEH, PFKM, SRSF1, RPS10, MOB4, TBC1D10C, COQ4, SMIM10L1, BBS10, COX5B, G6PC3, PRPS2, TEX10, RNF103-CHMP3, FBXW2, SNRPE, DCBLD2, TMEM43, PEX11A, THOC7, PARP16, DDX1, EIF2B1, EID1,
SLC2A8, PSMD14, LIN7C, MATR3, CAVIN2, AAAS, CCR7, NIF3L1, SH2B1, FANCI, CDK20, CDC40, NAGPA, VKORC1, BTBD1, ACADM, HAUS4, BRCA1, GGNBP2, ZNF248, SNRNP40
